Screen: Cancer cell response to natural killer cells in K-562, IL-2-activated NK cells 0.3 Ratio of effector cells/target cells (part 1 of 2)
Species: Homo sapiens
Database: BioGRID ORCS
Description: enes with a negative beta score indicate knock-out of the gene results in increased sensitivity to natural killer cells, genes with a positive beta score indicate knock-out of the gene shows reduced sensitivity to natural killer cells
Cells: K-562 (Chronic Myeloid Leukemia Cell Line)
Setup: NK cell exposure, 2 Days, IL-2-activated NK cells 0.3 Ratio of effector cells/target cells
Phenotype: cell proliferation
Library: GECKO v2 (CRISPRn, knockout, Cas9)
Format: Pool, positive and negative selection
Genes scored: 20697
Analysis: MaGeCK
Hit criterion: Score.2 (p-Value) < 0.05
Study: Zhuang X (2019), PMID 31921143

Hits (5819):
MIR5591, HNRNPCL3, MIR5787, AGAP9, JAK1, RPL13, STAT1, TBC1D3F, THAP7, ABL1, IFNGR2, QRFP, MIR6833, TSSK2, SDF2L1, C22orf39, CRKL, EIF4A3, SLC16A1, MIR1206, MIR3149, SPRR2B, MIR1179, BCR, GAGE2A,
YPEL1, TAP2, ASH2L, SLC20A1, MAP3K7CL, SFPQ, CDC20, RAD9A, LAMC3, ARFRP1, HABP4, RUVBL1, TPBG, GDNF, PELO, HLA-E, CCT8L2, FAM78A, SMARCA5, PCDHB15, DMTN, NIP7, MIR3167, WDR82, TMEM191C,
PALM2AKAP2, SOD1, VPS25, EIF3A, RIMBP3C, ELOA3P, RIC1, MIR3929, MIR519B, KLF9, GATA1, B2M, CDC45, RPL15, H2AZ1, MIR4662B, MRPS21, AIFM3, SEC62, UBE2S, SNRPB, OR2A7, PHIP, CLTCL1, GTF3C4,
MIR6891, TSR1, JAK2, MIR4422, MIR5697, TINAG, GSC2, DLG5, GAPDH, ISX, OR10C1, SCD, YTHDC1, MIR4651, MIR4502, MIR4436B2, MIR4307, hsa-mir-3673, UBE2I, HTR2C, FZD7, TMEM191B, RANBP1, MIR1207, RRP15,
TBC1D3H, MIR4512, MAD2L2, PCDHGC5, SERPINA5, MIR1286, BANF1, MIR4804, RP1L1, HNRNPH1, PFDN6, PNPLA1, KIAA1328, MIR101-2, RFT1, CMIP, EGR2, CXXC1, TDP2, MIR483, OCM2, MIR324, CTBP1, HK2, MIRLET7F1,
GTF3C2, MIR627, TNFAIP3, PHF2, SERPIND1, KBTBD13, RABGEF1, USP18, CHP1, MIR4326, MIR302A, MIR1285-2, PPP1R7, TMEM175, CBFA2T3, TMED7-TICAM2, 100500815, MIR7705, MIR4643, MIR587, PRSS16, MIR519C, ERP44, CARNMT1, THAP6,
PCDHA3, PTPN23, DGCR8, IST1, DIS3, BCL2L2, C1QA, MIR2110, PRAME, RBM8A, USP53, CCDC28A-AS1, MICOS10, H2AC12, ARIH2OS, TSC2, LSM10, TLX1, 100616448, POTEH, EFHD1, TDP1, HAUS4, DPY30, XKR3,
HLA-A, MOB4, PRR30, PCSK5, PLG, SEC61A1, RNMT, PTCRA, CHST15, RUNDC1, CCT6A, ERCC6L, MIR5571, PSMB5, IPPK, COX10, MIR4708, MIR4707, FIS1, ACBD3, RIMBP3, MIR5093, CTNS, OR1D2, RUVBL2,
BUD13, PKMYT1, FIBCD1, TAF6, HESX1, PSMA5, AAR2, MIR6730, MIR4652, NRBP1, DARS2, ERAP1, MIR6727, H2BC12, AURKA, TGFA, CCAR2, PRTG, URGCP-MRPS24, HHIP, ARF6, LMO2, PROKR1, 100616458, RNASE1,
ZFHX3, CHD9, NAA30, SLC35E2A, NXF3, SRP14, RIT1, PNMA3, HUS1, RBM27, PABPC5, IRF1, SCML1, LDHB, ST6GALNAC4, TPT1, MTCP1, RSRC1, ASAP2, CENPM, USP17L1, MIR320A, BCDIN3D, KCNA1, TNFSF12,
TXNRD1, UBE2V1, GLRA3, MIR548AJ1, NSUN5, C17orf75, GUCA1B, MIR185, MIR3184, PDRG1, NRF1, CDRT15, HSCB, PPP4C, UXT, NXT1, TCF23, GPHRB, KANSL1, TRMT2A, WAC, GOLGA8A, SNAI1, RNF168, NAA20,
FAM91A1, MIR7704, PPAN-P2RY11, SNRPF, RMND5A, PRR32, ARMC7, MIR5682, PKLR, MIR4503, MIR4761, RARG, PPARGC1B, PRDM6, HLA-C, MIR4794, CCNL2, CHM, BORA, OR11H12, GPNMB, GYPB, PHOX2B, NR2C2, ATRN,
CHMP3, HEATR1, DNAJC8, CHLSN, DBNDD2, BCAS1, GPR75, AWAT2, PRL, STATH, DCAF17, HDAC3, ANK1, MIR634, TDG, MIR6737, RTCB, DUSP18, MCF2, FAM227A, TPM2, NAA25, FUT9, ZNHIT3, RSPH14,
BCL2L1, MIR26A2, MIR3200, TUBA1B, ANTKMT, DNAJB8, TSPAN16, RBM22, GREM1, YJU2B, NEK2, MIR6165, CRYGN, PRRX2, OR2F1, PRPF39, ZBED2, TTC14, ZNF830, GARIN1A, OR8K5, FARSB, RSRC2, OR5C1, PSMB7,
ZNF608, C12orf75, OR2W3, CXCL1, OAS1, EGR1, COX5B, SEMA7A, C11orf58, F2RL3, MIR548F4, APOBEC3G, KIAA1671, STXBP1, HYCC1, CEP120, ARPC4-TTLL3, TRPV5, HES1, OR9A2, NOP2, SLC2A13, OSBPL7, NGB, NAAA,
TMEM245, NUP54, STPG4, MIR222, RBL2, SNF8, WDR74, MIR4644, STN1, SLC6A19, UFC1, GPATCH1, MIR18B, H3C15, GFRA2, CYP2B6, HNF4A, NPEPPS, MYL2, MIR4729, 100422970, DEFB4B, EVC2, DOP1B, MIR935,
WFDC13, KMT2D, TMX2, TMEM132B, RPS24, UBE3C, MRPL40, SPIN1, LY6G5C, ZCWPW1, MRPS2, MARK4, CTRC, SLFN14, XYLT2, MYL3, SLC26A9, GJA9, ORMDL1, CDH11, BEND4, GULP1, HOMEZ, NACA2, PPDPFL,
CFAP70, SCRN2, ECI2, SELL, RPA2, ASPHD2, FOXI3, TP53, VPS13A, LAMA2, RB1CC1, TOR2A, AP1S1, OR6K3, EIF4A2, MIR18A, VWF, APOBEC3H, OR1Q1, CCER1, PPIAL4E, MIR636, RIC8B, RPL39, SERPINB1,
MIR516B2, REXO2, IGSF8, GNAZ, ZC3H11C, TRABD, XAGE1A, B3GNT6, HNRNPU, MIR3938, HS2ST1, DNMT3B, MIR4267, ZNF107, SEPSECS, MIR3925, DDX42, REV3L, CNGA2, DOLK, CHMP2A, TPR, PCF11, ZNF311, GOLPH3,
ANXA5, DHX33, DIAPH2, EDNRA, LINC03034, MIR92A1, PAN2, AHCTF1, CPT1B, RREB1, ACOT13, TMEM101, NDOR1, EPRS1, GTF2A1, CYP3A5, CYB5D2, CFAP126, HAMP, AADACL3, ZNF622, ZMAT3, TAS2R16, THAP3, ALG1,
MIR320B2, CSRNP2, TAPBP, CBX3, NPC1, FAM216B, GPR6, TPP2, STK35, SEZ6L, SP140L, SFXN3, B3GALT5, MPLKIP, PSME2, IFT56, GK2, CA6, MIR373, CCDC124, KRTAP27-1, RPL37A, NCKIPSD, VSTM2L, RAB38,
AHCYL1, SLC7A7, SYS1, PTPRT, MIR1273C, RGPD5, H3C12, UBQLN2, PYGL, RGS5, FLACC1, GRINA, MIR1236, TM4SF19, NRIP2, MIR4682, B3GALNT2, NID1, IL24, BAG3, SLC38A11, PDCD11, TOPORS, PTGR2, BRINP1,
TMED2, PRPH, KRTAP2-3, OSMR, SPATA25, TMEM14B, GAB4, WDR55, ATP5PO, SHTN1, PRXL2C, ZNF670, SPATA31A3, CRYAA, HPR, HNRNPF, HSP90AB1, USHBP1, CDCP2, KRIT1, CCR10, MIR4741, ADAMTS2, GNA13, HFM1,
RBFOX2, GNB1L, DMRTC1B, MIR650, MIR3131, MIR6507, HM13, MIR1303, EPB41L3, C16orf46, UBXN4, TRIM39-RPP21, MED22, RLIG1, DPEP3, TMOD3, PRPF38A, MIR6847, MIR4430, DIS3L2, HMGB2, SMAD5, RNF207, BCAS3, TRAPPC3L,
IBSP, MIR5092, OR2T33, NMNAT2, DPM3, INPP5F, CDKN1A, IL12RB2, PPP1R1C, LINGO3, KCTD3, MIR4304, C16orf78, EIF5AL1, SHMT2, MARS1, MIR568, C1orf115, PDE9A, PALS2, MIR595, NXNL1, OR4C13, COQ4, TAF10,
NIFK, RTP5, ADA, TAB3, OLFML2A, LILRB5, HSPBAP1, TUBGCP4, CPXM2, PFKP, PEX1, STAG2, PORCN, MIR645, EDIL3, EFR3A, PIGG, UPK1B, VCF1, MIR6799, DPEP2, TMEM200A, GRB2, PIEZO1, KPNA5,
MCM9, CTNNBL1, MYB, GMEB2, GP1BB, GAREM1, HSPA12A, NF2, PTCHD4, BCAP31, MIR624, KRT27, MUC6, MIR4282, NEURL4, MYH1, PDHA2, MIR3908, MIR6782, CORO1C, MIR1268B, MAP1B, DNAAF5, RHEB, NKX6-3,
CCDC77, ARSK, RASAL3, ZFAND4, SMNDC1, CDC42EP4, TARDBP, GAD1, SIX3, LINC01619, LRRC47, ADAMTS14, CHD6, FBXW7, RAMP2, UBE2L3, SLIRP-OT1, PROX2, PITHD1, CPLX1, HSPE1, GLIPR1L2, DEUP1, SHPRH, ZBTB9,
EDEM1, SMAD3, LIG4, LHFPL3, SCO2, BMAL2, SFRP1, NRROS, POLR1H, FOXJ1, DLEC1, RUFY3, PPFIBP1, OR52K2, MYH6, FZD4, ATP1B3, STX1A, NCBP2, MIR604, MIR4771-1, BBX, PACS1, H2AC14, SLC6A20,
POLR1A, SCCPDH, LIPT1, PPP4R2, TMEM204, ZNF474, SKA1, FGF10, ZBTB35, PLS1, EIF1B, FASTKD3, IL18R1, MIR7110, ERI2, MOSPD3, RPS21, ELOA2, ARF1, UBE2M, ATP5PF, SIT1, KIAA2012, CHST13, OSGIN2,
SNAPC2, RAD1, MRPL16, AVPR1B, LILRA2, DNAJA1, MIR648, RABGGTB, SYTL1, E2F6, LSS, GTF3A, XAB2, EPHA8, FLCN, CPS1, USP15, PCSK6, LRPAP1, TP53RK, NCEH1, NME7, MIR4479, PDCL2, CIAO1,
GDPD2, WASHC1, TTLL10, KDM3B, ACY3, ADCY10, SEC11C, ATG3, C3orf70, THAP12, ANP32B, CDH16, OR8U8, TRPC1, RNASE13, MIR4295, TAS1R1, MIR8069-1, TRAF1, USO1, SLC8B1, EIF2B4, OR3A2, GFER, MIR3945,
HKDC1, PRSS27, EFCAB3, RTN3, C8orf89, ZBTB34, HES2, CUL1, CAPNS1, FCAR, EIF1AX, BEND5, CCT5, MIR3173, LRGUK, ARGLU1, METTL23, OSGEP, CAB39, KDM2A, WFDC6, PLEKHG7, PRDM8, BNIP3, OAS3,
SELENOO, SPRR2F, SF3B1, RPL28, MIR4464, EDA2R, TMIGD2, STAM2, MAP2K3, CMAS, OR5B17, MIR451A, NECAB1, SMU1, BCS1L, CAMTA2, GPT2, FBXW9, HOXA7, RAD51C, HPGDS, MIR6133, WDR18, TAS2R38, FHIP2A,
MIR5089, PRKCD, ST3GAL5, IL17RE, MIR4802, GUK1, CDK18, PRAMEF17, PI3, MIR5701-1, GAB1, CDC23, PANK2, ACKR2, MIR4523, FBXL6, ISCU, KIAA0319, GIMAP1-GIMAP5, YDJC, APOH, MIR641, TSPAN19, OR2AT4, ZBTB45,
SAE1, C6orf163, ABCA2, STXBP5, EIF2B3, RASSF9, MIR299, CD72, TMED8, DSC2, DEF6, MIR8085, PRSS54, KCNE1, SCARF2, VPS35L, NICOL1, PMPCB, PDE11A, GPN3, TCHP, LZTS2, TLR10, MIR301B, HPSE2,
CLCA2, MRGPRX4, ZBBX, KIN, VSX2, HERC2, H4C14, LMOD3, TOMM5, KRT75, MIR30D, COPS8, TEX50, GAB2, OLIG1, XBP1, CHRNA3, SLC7A4, CHRM5, CSTF3, MIR8076, MIR548J, NUPR1, YPEL2, MAPRE2,
MIR126, HIP1, TUBAL3, MYL9, FOXQ1, RBBP8NL, TRMT6, CSNK1G1, DCPS, TMEM163, HARS2, H1-3, CACNG4, RGS7, MIR4637, TSEN54, ARVCF, TANC1, KCTD1, DENND2C, TPRKB, CEP63, C9orf50, QRICH2, SRGAP2,
EXOSC7, MMP26, BTBD8, DUT, FAM217A, TMEM135, KPRP, MAGEB6, SSX4, ATG16L1, EOMES, TENT2, IER5L, TWIST1, AEBP2, CXorf49, ADAM17, GTF3C5, COMMD7, HIF1A, DOCK1, PRR5L, FAM221A, MIR876, MED24,
MIR4444-1, DGKH, OR1N1, MIR584, FGR, CNOT4, HTT, RMND5B, MIR4443, GALR2, MYH8, PLA2G12A, MIR7-1, ZNF594, MIR1251, ENO3, ARHGAP27, MTPAP, MYH13, MIR19A, SNAPC3, MBTPS2, LCN9, INSL4, CEP131,
FAM184B, MCM7, CRYBG1, PPY, FERMT2, DYNC1H1, TENT5C, KDM2B, SLC24A3, BAZ2A, PARD3, HDGF, ATP5MK, GGT1, PTMA, SIGLEC1, SPINK14, OR13F1, SLC35A2, KIF19, SNX21, SH3TC1, OSBPL2, EQTN, SLC30A2,
ETFBKMT, GABRA5, GALNT3, MIR4710, OTOG, STX10, PRAMEF10, MED9, MED12, AHSG, PHTF1, MEFV, GPR137, PRAMEF22, DOCK5, MIR3921, LSM6, STMND1, EPCIP, GABRG2, CDON, SGSH, ELANE, SCYL2, WFIKKN1,
ANGPTL5, ZNF25, HLA-DOA, CDK3, RERG, SSR1, BHMT, PARP2, POU1F1, EIF2B1, TMEM178B, MLH1, ZNF595, PIGZ, CALU, DTWD1, ATRX, TNFRSF18, CENPK, ZHX3, AMBRA1, SEPTIN5, ANGPTL1, AIF1L, ERAL1,
ZNF286A, TEX14, CTDSP1, TOP3B, ATP5F1A, DCT, FANK1, MIR151B, SH3PXD2A, NBEAL1, DEDD, GTF2IRD2, ZNF148, CYRIB, NPRL2, ADH5, ZNF567, HMGCLL1, GTF2H2, CYP3A7, TRPC4AP, TRDMT1, DCAF13, AIFM2, CA5A,
IBTK, DDX47, TOP3A, HES7, MIR5186, SLC25A24, STAP1, SLC25A38, MIR4655, MIR296, ARHGEF26, MIR548AO, MIR450A2, THOC7, OTUD7A, NEMF, TLDC2, KRABD4, C1QBP, PCYT1B, IL18BP, MIR548I2, CCSER2, CLEC6A, GDF11,
KRTAP10-12, LMNB1, NGFR, MIR3660, FOXA2, RUNX1, UNC45B, PHF3, C5orf63, UBE2V2, SOX21, CCR8, USP16, ANKLE2, MIR3610, GFAP, NUP37, TP53TG5, LSM12, SPX, MUC20, GTF3C6, N4BP1, DNAI7, NCAPH2,
DEFB124, MIR6806, LONP1, MIR4540, COPB2, CYP2C19, ARMCX2, HLA-B, DENND5B, MIR522, MIR6834, TMEM31, TMEM217, MIR4252, DEFB112, LRRN1, KIAA0586, ZNF22-AS1, LZTR1, OTUD5, ZNF726, MRPL23, CPLX2, ATOSA, MRAP,
NLRP12, MIR8061, MACIR, TBXT, OR5H1, ARHGAP21, MIR548Q, VAMP4, NLE1, STYX, ANKS3, LNPK, TMEM81, ADIG, FAM217B, MRPL30, USP9X, ZNF334, PTBP3, ZNF253, MAP3K6, TNRC18, WFS1, MIR6785, TWNK,
PAN3, PNPT1, NAT1, CCDC117, PCNA, SLC24A4, NPM3, AP3M2, NYAP1, KISS1R, EIF3J, TOMM6, LCOR, MIR4751, CDK5RAP2, LSMEM1, TLR1, KLC4, KCNRG, INPP1, MIR1306, CNOT10, JAKMIP3, B4GALT6, ESPL1,
PSMC6, SPEF2, PEX13, MIR7161, C9orf78, ARHGEF2, YBEY, EMC2, BIRC7, ALDH1A2, LPL, BET1L, RBM14-RBM4, AP5Z1, NIPA1, TSR2, TRIM35, MIR367, SLN, RPL36, SPPL2C, SMIM7, ZNF69, ZNF573, MIR142,
GPI, H1-8, DDB1, COPS5, FCN1, ATP6V1D, ZNF197, DNPEP, CNTN2, GRIK1, NAIP, FST, CST7, MGAT1, SLC6A6, FLVCR1, KIFC1, LIX1, OR2M3, WDR81, LINC02907, OR13J1, TET2, HERPUD1, UBE2J1,
ICAM5, SNRPB2, FASTKD2, ZBED6, MIR1228, SBDS, CCDC112, RIMS4, FAT2, MIR1470, POTEB2, MBD3, AWAT1, PHF20, POTEE, CCDC188, PRCD, USP21, EPCAM, MS4A1, SPTLC1, HCFC1R1, IGF2BP2, SRP68, CFAP210,
EMILIN1, DBI, MIR4466, NDUFB6, DVL2, EXOSC1, RTF2, ANXA10, GIMAP8, H3C6, CCPG1, DERA, LTF, SBF1, MTURN, LHFPL2, MIR6863, SUFU, GLP1R, VLDLR, NCK1, DNAH9, SLC23A2, MIR4777, NUP35,
KLRD1, DGCR2, ANKRD18B, PITPNC1, TSFM, MRPL44, SLC67A2, SPG7, CLDN24, LRRFIP1, MIR4684, TIA1, NCAM1, MTRF1L, CNTNAP3B, HOXA4, ETV7, CACNA1F, ABHD12, RPIA, PIRT, ANAPC13, DDI2, ZNF98, MIR892B,
KMT2E, MROH9, CC2D2B, SH3BP5, TGM4, SF3A1, SLC4A8, CDC25B, MED6, MIR5007, UBE2B, XRN2, FBXO3, TMEM106B, DOLPP1, COL6A1, TRIAP1, ITGB6, PLAA, MIR8057, NECAB2, ADGRB3, C20orf202, PTX4, LIMCH1,
CAMK2D, PKP3, CPB1, TCIM, HOPX, GTPBP4, TMEM151A, CELA2A, MAP3K4, ATAD2, RFX7, BTG2, MIR381, LHFPL5, UBN2, ST14, CUBN, MIR2909, SHROOM2, ARHGAP10, B4GALNT2, CTDSPL2, CHORDC1, SFT2D1, KAT2B,
TANK, CACNG5, WASHC2C, COMMD2, ACADVL, PRPF8, ZNF433, GPC5, OPN1SW, KRT14, MAPK1, WDFY2, STAM, IL38, UQCRC2, SLC27A2, LIN37, MIR302B, PISD, DES, ADTRP, TCEAL4, CDC27, NIPSNAP3B, ZSWIM4,
MAST1, SLC9C1, ATL2, UBE2N, DHTKD1, UBXN2B, SS18L2, SEC61B, MPO, CLDN22, TCF24, RSL24D1, MIR3621, TARS1, TUBGCP3, SLITRK6, SGSM2, LY9, OR1A1, CD248, NPTX1, KLHL2, ARMC12, PPAN, SPNS3,
ZNF319, RAB18, FBXL14, SLC17A5, ABHD14A, RPE, DDX24, XRRA1, MIR6740, PRKRA, VPS28, SUMF2, NOC3L, KLHL42, CCDC43, GNPNAT1, NME8, PDE3A, ARF3, MIR6735, PDE4A, PPARG, ACVR2A, MIR6722, DLL4,
ENTPD2, CLPS, MTERF3, NTPCR, HERPUD2, FAM124B, IHO1, CENPI, CDK12, SMAD4, CSH1, CRYBA4, JUP, KCNJ9, ALKBH6, GABPA, DNAJC15, ANAPC16, PLEKHA6, SLC39A2, SSR3, LMX1A, COL28A1, ADRB3, WDR75,
AFDN, EIF2D, TMPRSS11D, ST20, CYGB, KIAA1958, MTPN, GFRA3, MRPS18A, TOR3A, MIR3165, MIR136, COG1, FANCM, KPNA4, C10orf71, TXNRD2, MIR3199-1, KBTBD8, L3MBTL2, SPRY3, LRRD1, PKIB, WDR25, ETV5,
POU2AF2, RBMX, CDKL2, GNL1, CDC25A, NDEL1, ISG15, TRAPPC11, SKIL, FLOT1, GTF2F2, CYP8B1, MTBP, NEDD1, SLA2, TXNRD3, ITSN2, TRAF5, MIR6755, CDK1, AGPS, PNMA8A, ROCK1, KLHL12, MIR4292,
SPRR3, MIR191, CTSV, ITIH3, KRT73, CARD17P, LZTS1, C10orf67, PRUNE1, MIR4255, GCNT4, DLX4, MIR922, CCR2, TBC1D20, THTPA, TMPRSS11F, IGLL1, DUSP4, SLC16A13, PCMTD2, MIDN, OR14J1, E2F3, AQP5,
POC5, TNFRSF13B, GIMAP1, FGF5, C6orf132, ACAA1, TLR9, SUN5, MIR28, ZNF37A, DPH1, AK5, ISM1, THBD, EIF3B, TMEM198, NMB, LRRC3, MIR548AG1, MGAT5, LARGE2, ACACA, ARHGEF35, SPINK4, ARPC5,
PRPF40A, STX3, ZKSCAN3, C3orf62, FSHB, AGPAT4, C10orf53, LSM2, BAG1, AMHR2, PPIG, USP54, SACM1L, TNFRSF25, BEND3, MIR3151, DRC1, SLC35A1, CA2, MIR5000, FAM43B, GDF5, RASSF3, H4C1, PLEKHG5,
NPW, GHR, LPGAT1, IRAK3, LAG3, SLC39A6, MIR4520-1, INIP, LCN12, HEY1, MIR8082, NUP93, GET4, TNFRSF14, SLC29A4, RAET1E, TPPP3, TEX9, MIR3180-1, DEDD2, TFE3, PTH1R, AQP11, MIR7109, ZFAND2A,
MIGA2, SYT6, MAGEH1, C9orf152, STK17B, MIR4798, CARD6, GINS1, ALKBH4, RDH14, OR5M11, MIF4GD, IRGM, SLF1, FXYD4, ZNF280B, NAA35, MIR6788, KLRB1, KMT5C, GALNT16, HMGN3, FGB, ADGRV1, LMF2,
MRS2, RBP7, MIR23B, PGRMC2, MIR6866, TUBB4B, MIR6762, RGS18, TXN, BRI3, TAGAP, H1-1, RIBC1, CLEC19A, BSX, PSMB11, FNIP1, RAPGEF4, CAMKK1, STAMBPL1, SLC7A6, MED1, SYCN, NR0B1, DRAM1,
FOXE1, NEURL2, SLC16A12, PRSS57, KLF14, NIPBL, LXN, UFSP2, BICRA, MIR454, SEC14L3, CPN2, CEP43, MACF1, HEATR9, RTL10, FANCG, SCG5, METTL18, RAB2B, MIR3156-1, FBXO4, VIT, H2AC7, HSP90B1,
KDM1B, TTC17, CCL4L1, PRMT6, EYA1, EMX2, KLRG2, TAS2R13, MIR6857, CP, VPS4A, KCNK13, AUTS2, PNN, UBE2QL1, SLAIN2, EXOSC9, MIR1255A, TDRD12, DENR, MIR3181, PCCA, ARL8A, ABITRAM, TBC1D31,
PPP1R14A, XKR7, OR10J1, SH3YL1, ERMARD, MIR6881, ZNF750, TOR1A, UNC13C, MERTK, SGO1, ZNF232, NEXN, OGN, CENPT, HRCT1, MIR4436B1, MOCOS, MXRA7, OTUD1, BAG2, TECPR2, MIR4472-1, FSAF1, MIR1468,
SULF2, ATAD3A, SETX, AK6, AK3, LINC01600, EIF2S3, INTS3, WAS, TM9SF2, LAMA1, SSTR4, SPINK5, EIF3M, SHFL, PRAC1, MIR4780, DNAJB12, UBAP2, PIAS1, CYB561, SPOCK2, AIG1, FOXD2, SPACA9,
TBC1D10A, SURF1, MBOAT1, TMC5, IDH3B, MIR320C1, CHL1, UAP1L1, HSP90AA1, MRPL12, GPHRA, TMEM45A, MIR572, RPS6KA4, PRAMEF8, CLUL1, SNRPC, IDH3G, IRX4, PILRB, KIF21B, PCIF1, CHRM2, B3GALT4, BCAT1,
CFAP96, COX15, IL17RA, PTGES, SLCO1B7, SERPINB10, OTX1, NEXMIF, PKP4, PPM1F, WNT9A, PLXNB2, CCDC7, TENT5D, RAD51B, PLEKHO1, RAP2A, BTG4, GCN1, DDX3Y, DIAPH3, DYNC2I2, FAM133B, DTD2, AMELX,
MID1, ACBD6, STRAP, DCPH1, GTF2I, RCC1, KCNT2, GABRR1, HPGD, KRTAP22-1, SEC16A, VTN, BUB3, SPTAN1, ABCF3, ZNF804A, PLPP1, TNFRSF1A, ADIPOQ, ZNF558, CD3G, KIF5A, CTNNB1, CHD1, CSHL1,
MRPL18, NSMF, RHOXF1, NKTR, CD1E, KLHL35, NANOGNB, C1D, PSMB6, DHX34, CCDC71L, TDRD7, PDCL3, NOPCHAP1, RAI14, APOBEC3C, OR5M1, CCDC74B, LPCAT2, SLC41A3, ITGAV, TMOD1, INSIG1, SLC46A1, BOD1L1,
TPP1, FRMPD2, KIAA0825, CCDC86, TRAPPC12, MTRNR2L6, DUS2, OXT, FMR1, OVOL2, EIF4E3, MCIDAS, HSPB3, MIB1, PRC1, EPHB1, SOD3, ZNF844, NIN, CAPZA1, CPED1, SLC47A1, MAL2, ZNF516, DEFB115,
NEK1, SYT14, RORA, ACSM4, ADAMTS18, MRPL17, KCNJ13, DNAJB11, UBR4, MYL10, SCML4, BET1, C1QTNF5, CD24, UFL1, PCID2, OCLN, SHROOM4, TRIM63, AKR1B1, SLPI, RND3, BAGE2, ARRDC3, CCZ1,
CLEC4F, NAPA, ANKRD6, SERF2, ZNFX1, CFL2, TET3, ARMC1, EIF2B2, SLC25A43, ZXDA, ZNF333, NQO1, ADAMTS16, REPS2, ZNF432, DSTN, GOLGA1, LRRC4C, ZNF256, RFC5, CTRL, FRA10AC1, MFGE8, ZNF138,
ACLY, DNAAF10, ZDHHC8, YARS1, KCNIP3, RNF180, RDH13, THOC6, CHST2, LIME1, TEDC2, FAM81B, R3HDML, SLC25A5, TH, SMAP1, SLC25A3, EPGN, AKR1B10, ZNF648, TMEM201, ZNF721, CCSER1, TRA2B, CALM2,
SLC22A3, KLK5, FAM157A, NUDT11, TYROBP, SH3RF2, ZBTB47, CHD8, CECR2, PPP1R13B, JMJD7, STEAP3, CXCL16, MBNL1, ZNF551, PET100, RNF220, CPSF3, R3HCC1L, PBK, RAMAC, SLC47A2, TSPAN13, C5orf15, CLEC14A,
TMEM213, RALGDS, CHRNE, CABP7, ERICH6, ITIH2, PANK4, CRISP1, AGO2, ZDHHC16, GLB1L3, CNOT11, ZNF263, SEPTIN11, RPTN, LPAR6, CYB5R3, TRMT5, FCN2, CD33, SYT17, ADD1, KDM7A, CCDC12, COX7A2,
GRN, DPH3, BBS5, OR10A5, VAPA, GNGT2, ACTRT3, PLA2G4A, FCGR2A, DSG4, JRKL, PLEK, MAP2K2, NFIL3, USP13, GNG13, SPEM1, CRB1, HDHD5, TAS2R30, ABI3BP, GPAM, ARIH1, MTMR6, SERBP1,
MRPL19, LYZL1, YPEL5, TMEM140, VEPH1, OR2S2, ZNF287, ABHD3, TJP3, ITFG2, MCM8, CREBBP, KDM6B, SMC3, CEMIP, UTS2B, MYO1A, DHX30, ELMOD2, STPG3, ZNF117, UNC5A, KIF25, ATP1A4, IGF2R,
TRIM45, RSPO3, LINC02870, THAP4, RFC3, IL2RA, DYNLT5, QPCT, TPRX1, MC3R, CPNE4, CMC1, FIGNL2, ZBTB5, DUOXA1, CNIH3, C9orf85, VMP1, SMIM22, ACO2, PTPRS, PDCD4, ROCK2, NFKBIE, TIMP1,
FOLR3, CDR2, KDM4E, SLC35B4, ALG3, FGG, RBM15, ZIK1, ARNT, CSF1, CRYGD, DCAKD, PRSS23, ANAPC4, ACBD7, SETDB1, TMEM37, SLC30A9, CELA3A, OLIG2, CMA1, BROX, TRIM60, EXOSC3, COL4A6,
PRSS42P, C18orf54, TSPAN6, ABHD5, DENND3, PCDHB3, ZNF160, RGCC, RARRES1, SEPTIN12, IFNA6, ABCG8, HINT3, KRTAP13-2, ALG12, C14orf180, GABRA2, SLC25A51, DDX51, GCC2, C1orf52, PRMT5, ERLIN1, GP2, BTF3,
KIF13B, CDK17, KRT222, CD79B, UBAP1, TMSB15A, M6PR, PPP1R1B, OR2A25, CUL2, SIAH2, RIN1, HBQ1, NR3C2, SLC26A2, PPA1, KATNBL1, TRIM77, SPATA31A6, PRRC2A, CCDC174, TBX1, ARL2, RAB13, DAPP1,
NAALADL1, GFRA4, GPR119, EPB41, PCYOX1L, GUCA2B, ETNK1, AOAH, TMEM87B, APTX, FAM171A2, COG4, ACTMAP, SLC38A9, TRIP10, LCORL, H4C8, EOGT, COL11A2, UBE3D, ADH6, COMMD10, EEF1AKMT2, NRP2, HAVCR2,
TOM1L1, PLCG2, DDX21, FBXO6, TFF2, ITPKB, NUBP2, PCDH11Y, TSHR, SIM2, COMMD6, TRPV1, TXNDC16, SIRT1, UBASH3A, SLC27A6, CYP11B1, EDF1, DEFB121, FITM2, TRIM23, PIGQ, SERTM1, CFAP43, SARS2,
H2AC17, TCEA2, OR8B2, TOX3, DHRS7B, SV2C, SMPDL3B, GRM6, SDAD1, RASA1, KCNJ6, RXYLT1, LAX1, ADH4, AUP1, TENT4A, LINC03043, MAN1C1, DKC1, TCHHL1, S100A10, SMKR1, UNC50, HOXB1, PLEKHB1,
FOXA1, FTMT, CNEP1R1, LMNTD1, TMEM170A, HINFP, GTF2F1, CENPB, SPAM1, IP6K1, GOPC, CREG2, SLC16A2, FGF17, AKAP3, SPANXN2, MORN1, PSAP, IFT25, REXO5, LRRC66, ELAVL1, CPB2, COL11A1, IQCK,
SEC24D, CTNNBIP1, RTRAF, INKA2, RPL31, SECISBP2L, EID2, PRR13, PFDN5, H2BC8, SPINK13, CTSZ, HEMK1, LAMC1, PPIC, POLR3G, PAGE2, YKT6, P2RX6, SENP1, SDC4, COPS6, ELOVL4, PPP1R12A, CCL25,
FKBP6, RCC1L, LRRC38, MED14, FBP1, HSPA1B, POGZ, STIM1, ZPR1, OSBP2, MCHR2, RPA4, SPZ1, EXOSC8, KCNH2, APBB1IP, TIRAP, SIDT1, POLR2H, SPIN3, EAPP, R3HCC1, IARS1, CXCR1, SLC26A5,
DCP1B, CADM2, EDDM3A, RBFOX3, SLC24A2, CYP4F12, ZC3H7A, ETNK2, GLTP, RPL38, HCN3, WFDC10A, TTC34, COG6, MICALL2, FHIP1A, DCX, CLP1, SNAP25, CACNG1, ZNF236, MFNG, SLU7, GATA6, CAPG,
HBD, CSTF1, SHB, SHCBP1L, MLLT3, ARFGEF2, KCNMB1, TEX47, CCDC54, IL22RA2, HECTD2, TCF7L2, CFAP221, NKX6-1, TUBB2A, DENND11, MRGPRD, HECTD1, RIOK1, CACNA1H, POLR2A, NLN, ZKSCAN4, SLC9B2, OSBPL3,
SEC24A, CCT8, OR6T1, TTLL1, FAR1, C14orf119, ZFP90, DGCR6, ZMAT2, DHRS7C, ULBP1, FABP4, CFAP90, DBF4B, ST6GALNAC6, RBMX2, RPL4, IGLL5, NOG, ZNF667, SNRPG, FILIP1, EIF4E1B, MUTYH, TMPRSS3,
IFNL2, TRPM2, APBA1, CNTF, MPC2, IQSEC2, NFU1, HBG1, FBF1, MED26, FABP2, CX3CR1, RPL37, BBLN, SLC25A52, ZNF511, SOWAHB, MORC1, LRRC2, NCBP1, NUDCD1, ALAS2, CPEB1, KCTD7, RBM34,
KYAT1, MRPL42, ZNF766, RAB19, OR13C5, FAM185A, KIF3B, PPP5C, ELF4, WNT1, TBXAS1, CXCL10, CMTR2, RRP1B, OLFM2, IFT122, ZNRF2, A4GALT, SKAP2, QSOX1, PSEN2, RP2, SENP7, XPO4, EEIG2,
ZNF596, PTK2B, CMTM4, PHLDA2, COX14, GPKOW, ACOT8, COCH, NAALAD2, LST1, H4C9, POLB, DLG3, RALA, ZNF417, PSD, ZP4, ASB4, MYO19, DRAXIN, SF3B3, VEZT, SNX13, TMPRSS4, GAN,
FAHD2B, ATP6V1C2, SCN2B, NSA2, WASHC4, PIM1, AUH, DNAJC28, IGFL2, ZKSCAN7, HOXA11, INTS7, REM1, ANKH, CLSTN1, TINF2, MCM3, RABGAP1L, FBXO10, PID1, HHIPL2, CGN, GCNT7, H3-5, ARID4A,
HTATSF1, CCDC186, APOBEC1, ZMYND15, CT47A1, AVPR2, OR51A7, RAB26, HSPA9, DHX35, SMN1, ATXN10, NUP88, KRT71, TFAP2D, IFIT5, OTULIN, CHKA, DSCC1, CRB2, SEC14L5, PIP5KL1, MAP4K5, CDH22, RESP18,
ZPLD1, SLC19A2, SLC9A3, FCSK, HMGXB3, DNAJC6, SOX12, NOVA1, VAMP1, TRIM21, FNBP1, THNSL1, MOCS2, ZNF649, ATP8B4, OR8U3, C20orf96, EXO5, CCBE1, WNT3, MLEC, LINC02694, BARX2, OSBPL8, WFDC12,
VCPIP1, SIKE1, FMNL1, OCSTAMP, FAM131A, FRG2, STRC, TTLL5, PUS7L, ZNF397, OR14C36, PLPP7, SLCO2A1, NHSL1, RPA3, KDM4A, NUMB, SLC6A13, RAB12, GTPBP2, ACVR1, MYLK4, CLEC12B, NANOS2, TMEM105,
SCAND3, BARX1, OR10W1, ITGA10, OSGIN1, SAT1, HTR1A, POPDC1, WDR47, RNF10, EEFSEC, GPAT4, STEAP1B, YIPF7, RAD21, CHSY1, NSFL1C, OMD, VTCN1, APOD, ASIP, TMEM39A, TMA7, RPGRIP1, KHDC1L,
WFDC2, PAX2, SH3TC2, MAPK10, SELP, USP11, HMGCL, THRAP3, MITD1, TCF12, CNR1, TM9SF3, GDPD4, KLHL22, MTMR10, PPCS, FBXO28, HNRNPA1, TPST1, GRID2, RGSL1, NUP107, SSBP1, LRRC27, ASB14,
H2AC15, GGTLC2, MARCHF6, MRGPRF, GABRG1, ZNF445, NKIRAS2, SMG7, HEATR4, CCDC175, EIF6, XK, TMEM119, OR51M1, BCL2L2-PABPN1, XKR4, ANKEF1, KLF11, ASB1, ZFYVE28, TGOLN2, CCL18, EID1, TMEM184A, SCAF8,
PGAP1, FUT2, KIAA1210, CBX2, VASH2, DESI1, ABCA10, PRELID1, MILR1, TUT7, PRPSAP1, KIF23, ROR1, GNAI2, TMEM123, EPHX3, C5AR1, NEK9, UBA2, AGPAT2, APOBEC3A, CPLANE2, PEF1, TC2N, PARP4,
PLAAT4, TRMT61A, MAPK15, MSRA, RFX8, AKAP4, CELSR3, OR8A1, COL16A1, PRRC2B, OMA1, CDH3, AQP1, NODAL, TGFBR3, PGAM4, PIK3CD, RND2, TUBB, LYRM9, ZKSCAN1, SPATA46, SLC28A1, KLLN, RPS2,
HIF1AN, EIF3G, KIF1A, LATS2, C16orf95, HOATZ, TCHH, PLIN5, LINC02914, GRM7, ERCC3, CT55, JPH1, EEF1AKMT1, SIGLEC6, EGFL6, KCNMB4, CD84, DNAH12, BEST4, CNTRL, USP10, TM2D2, PFDN2, R3HDM4,
PLAG1, PRKCB, ZNF490, BSCL2, ASL, CNGA1, EPPK1, CCN4, MBOAT4, CARF, CIC, TMEM141, C8orf48, SLC67A1, NOX1, ARMH3, PARVB, SPACA3, CDYL, IRGC, CACNB2, CCDC28B, FRG1, RPRML, SREBF1,
GRP, SFXN1, MRPL36, NKD2, IKBKB, ZYG11B, CIMAP1B, EDAR, CCL27, KIF1C, SYCE2, CACNA1E, EPS8L2, ARHGEF15, KRT77, IAPP, FAM186B, ANGPT4, THEM4, EXOC6B, CSKMT, ACTA1, ZNF677, TAS2R40, SIRPB2,
MST1R, MCM10, PIERCE2, LINC01599, HTATIP2, OR6C65, QRICH1, CRY1, C8B, BOLL, STYXL2, AAMDC, PSG4, RNF186, SNTG2, TPRG1L, SERPINE2, CYP26A1, MOXD1, FLG, IRF2BP2, ALKAL1, RDH5, AASDHPPT, FAM163A,
SLC10A5, HHAT, ZDHHC3, CDX1, AGO3, POLR3K, AHR, ANKS6, NECTIN2, ACTN4, IFNE, LYSET, BTF3L4, KBTBD4, IZUMO2, 9142, CPT1C, TAAR1, COX6C, NPFFR1, SEMA4D, NELFB, SLC48A1, SCPEP1, ELN,
ARL2BP, BUD23, SH2D7, HMOX1, CDKN3, DRAP1, TMEM205, FOXH1, C2orf68, DUSP16, PKNOX1, NID2, USP39, RHOU, SPMIP6, USP17L15, CD320, LKAAEAR1, MAFA, TEDDM1, PXDN, TMPPE, IKBKG, KDM1A, RNF152,
CCER2, OTOA, RPS19BP1, NLRC4, SLC39A4, MTOR, GPR143, H2AC11, ENO1, SENP5, DBT, SALL2, SNX18, DMRT2, EXOC3, METTL24, KRT24, ITGB8, LINC01621, OR5A2, USH1C, MIEF2, LUZP2, FOXK1, RNF115,
CLUH, ETV3, TMEM230, SCNM1, SEC13, NDUFS8, SECTM1, MRFAP1, B3GNT7, DHDDS, ZNF875, KCNQ4, LIPK, NSG1, GSDMB, NCOA7, LIN28A, GUCY2D, PGM5, LAMTOR3, RHOV, MOB3C, PARD6A, EHBP1L1, WASF2
